# K562 CELECOXIB 1ΜM 24H

Organism: Homo sapiens
Source: Enrichr library Sciplex Drug Perturbation Signatures 2025
Set type: genes differentially expressed after treatment with a drug or compound
Resource: https://jaspar.elixir.no/

Up-regulated or higher (499):
DLG5, ILKAP, SLC12A9, P4HB, CSNK2A2, TGFB1, SCAF11, ATXN7L1, SPTBN1, SPAG9, ZZZ3, RAB2A, BRIP1, HBE1, PIP4K2A, ABO, CCS, HBA1, EFCAB14, MRPL4, SARS2, ASXL2, NONO, R3HDM2, DEK,
ZCCHC7, ZNF397, MAPKAPK5, GOLGA3, FSCN1, RLF, PDIA6, SEC63, TAPBP, KAZN, SEC62, CD84, STAM2, AHI1, REEP5, RPS7, ASCC3, COX5B, SORBS1, DENND1A, PPIG, USP3, RSF1, TTL, CNTNAP2,
CYFIP1, HECTD4, SPPL2A, STMN1, EGLN1, UFD1, CTSB, NUCKS1, LIMK2, CNOT10, UTP14A, SRBD1, NARS2, SCD, DOCK11, AHCYL1, BRIX1, TBCCD1, FBH1, PDIA5, SIN3A, YDJC, ALKBH5, MACF1, ZRANB3,
YWHAE, RAN, CTSD, BLTP2, CUL4A, PSMD5, TOP6BL, VAC14, NCKAP1, SLC7A1, DECR1, ASPH, AARS1, DCAKD, METAP1, LARP1B, RBBP6, VIRMA, IQCB1, RAB8B, HEATR5B, RELN, RBFOX2, ZNF106, COG5,
STK24, ACSM3, MYB, AGPS, NAP1L1, CYRIB, SPCS3, KRT8, PIK3C3, SLC7A11, TAF1, RPS12, ACO2, CD52, NUP160, RAB10, RSBN1L, VTI1A, RUVBL2, MED27, HMBOX1, BCL2L13, TXNRD1, ATP6V0A1, RHCE,
TMOD3, CENPK, ARHGAP24, SUMF1, EVI5, PHGDH, HERC1, RSRP1, RBPJ, ARLN, SENP1, DDX17, INVS, ZNF609, PPP2R5C, SREBF2, UFL1, CFLAR, ZFYVE27, MDH2, ATP6V0E1, OPHN1, AUP1, LBR, RNASE12,
GOLGA1, SPIRE1, POGZ, TCEA1, CPQ, TARS1, UBTF, ZNF33A, UBB, TASOR, NBAS, RNF24, PSTPIP2, PLD3, RNF115, MTOR, TUT4, GRB10, DCTN5, ADAMTSL4, SNAPC4, DYM, RRP36, SEMA7A, CCT4,
ADD2, GPBP1, TTC1, LAMP2, HMGCS1, GBE1, PPARGC1B, OSTC, MTHFD1L, C2CD2, CSDE1, BCAT1, DESI2, PTBP3, BACH2, GCLM, FAM222B, SDCCAG8, RAB11FIP1, PRKCB, IP6K1, RNF111, PFKFB4, ZFAND3, LRRC8B,
USP15, RPS5, GATAD2B, ATF6, DCAF6, MIDEAS, TGFBR1, SPIDR, PPP4R2, FDPS, CREB1, RAD51B, ARHGEF11, DTWD2, EP400, XPO5, TUBB, RERE, TRMT1L, FAM117B, PTGES3, TOX4, GTPBP4, TOR1AIP2, KMT2C,
UBE2G2, FAF1, RHAG, NDRG1, NIBAN1, PFN1, NRXN3, TOR1AIP1, ANKRD23, BRAF, ABHD5, CCDC88A, EYA3, NFATC2, SLC39A9, GPCPD1, TAX1BP1, KLF6, RHBDD3, DAAM1, BIRC6, PRPF8, ARHGAP12, PLAGL1, E2F7,
MKLN1, XPO6, YY1AP1, ZFP64, TASOR2, CR1L, EPB41, CDC16, CLEC16A, TTC28, IL6ST, FTH1, GATAD2A, EFR3A, USP7, SNX4, DENND4C, FLNB, SLC2A3, ANAPC5, PRKRIP1, LGALS8, SUMO2, GMEB1, PCDHB16,
CD44, ZNF800, AHCTF1, SBNO1, CAPZA1, DDIT4, CPOX, FGFR1OP2, INSIG1, COLGALT2, RPL32, MXD1, PPP4R3A, SMC6, CALU, ZNF718, BCR, ICMT, KIAA0232, ARHGAP18, HNRNPL, BRD4, PMM2, NFE2L2, ATP2B4,
PIBF1, ARPC1B, DNAJC6, OXSR1, NPLOC4, SOX6, WARS1, HIVEP1, HBG2, PNISR, NIPSNAP2, TRAPPC13, EPHB4, USP9X, SERPINA2, GTF2IRD1, TRIM27, PPARD, PITRM1, NR3C1, RPL7A, HIC2, SHPRH, PKM, PCSK6,
PHIP, HSPA5, NR2F2, PTP4A2, HNRNPK, RNF213, DHCR7, FBXL13, MAP3K5, OGA, HMGXB4, PMEPA1, PFKP, TFG, LIMS1, CHTF8, GALNT2, ANKRD26, TMEM245, NFIA, EIF4EBP2, RPLP0, MCL1, SLC35F5, LASP1,
SRSF4, SETX, COPB1, ZMYND8, LRP1B, INTS6, MSL2, ACOT7, CHD4, THOC1, ADAMTS6, THSD4, ACACA, CHD6, RPL34, SENP5, MOB3A, UBA3, SYNJ1, UBA6, H3-3B, RNF13, CRTC3, GART, NELFB,
BCAS3, MOSMO, PTRH2, MAPK6, RCOR1, PABPC1, EPB41L2, BMAL2, MACC1, STRIP2, OLA1, MOGAT1, YEATS2, OS9, EGLN3, SELENOI, OXCT1, PCM1, CTSC, ACTR2, IPO9, SNX6, SHMT2, RAB6A, SMG6,
SHTN1, MACROD2, SCML2, EDEM3, GALK2, ATP5F1A, NAMPT, CPPED1, WDHD1, CHFR, PDS5A, JMJD1C, ILF2, SMCHD1, MAP3K2, CPEB4, FKBP14, LMAN1, SQSTM1, PSME4, RFX2, ARHGEF12, RAB3GAP1, PDE3B, ECT2,
TBC1D5, TPK1, ZFPM2, SEC11A, ADAM10, SACK1A, GALNT11, XIAP, ACYP2, PRKDC, PTEN, HECW2, UBXN7, ARID3A, CD63, RPL7, CYCS, PPIP5K1, CLIC1, TNIK, FDFT1, COPG2, LRRC58, PRKAR2A, IFT74,
MUSK, EXOC5, CLCN3, GNB1, HBG1, NUDT19, ZNF644, COP1, CADM2, ZNF138, CERS6, ASAP1, COASY, KIAA1958, MYO9B, AP3B1, PAICS, LDHA, TMEM41A, ZNF217, SPG11, WAC, NGLY1, EIF3A, EEF2,
IGF2BP1, HIPK2, LIMD1, AVL9, CAPZB, GOPC, IER2, RPS2, NSMCE2, HDGF, YME1L1, MMAB, TNFAIP8, CORO1C, DENND4A, ITSN2, TUSC3, CSNK1A1, TTC17, MEF2A, ANKRD10, ZER1, DYNC1LI1, CMIP

Down-regulated or lower (497):
KAT6A, SUSD1, LYN, CXXC5, FCHSD2, SLC38A1, ISYNA1, LTBP4, ST3GAL2, ULK4, DRC8, RAD17, UBR2, CKAP5, RPL8, ATP5MJ, RPL28, CWC27, GSPT1, SETD2, SLC44A2, PRMT9, CNKSR3, MKI67, PHYKPL,
PPA1, DIAPH1, INTS7, ACBD6, ERBIN, GMPS, EHBP1, SLF1, THUMPD2, USP32, SUZ12, SCARB1, PUM1, ARHGAP6, OSBPL3, PLIN3, CRKL, ESRRB, INTS9, DKC1, NR6A1, CNOT1, LMAN2, TRIM5, NVL,
MITF, AGAP1, PI4KA, CNOT2, BAZ1A, TRNAU1AP, NEMP1, PFKFB3, STAU2, ATG7, NCOA1, DAPK1, RNASE3, NUP214, NMU, RBMX, MAP4K5, ADCY7, SOX5, PLIN4, MYO1D, FAM120A, PCCA, RMDN3, EIF4G2,
VPS4B, DDX46, RPL36, RAI14, ANXA2, NFATC3, MSN, WDR45B, KIF11, ATP2A2, TMEM165, PTPN7, SRPK2, DDX54, RREB1, REPS1, HECTD1, EZH2, SKIC3, SACM1L, LIN28B, HCFC1, AK1, RPL27A, CBL,
ADGRV1, RHOBTB3, KMT2A, KIF14, MAPK1, RORA, UBL4A, SMIM14, RHOA, MED12, YIF1B, SLC39A3, MICAL3, EIF1, TCP1, FAM13B, GPR107, MAML2, ERCC6L2, MTIF2, PRELID2, FYB1, NIPBL, SLC25A21, GON4L,
FAM171A1, TAB2, PPP2R5A, PAN3, AFF4, PRC1, MND1, HEATR1, ACTR3, TRIM44, SND1, CDIN1, CSNK1D, FGF13, TOP2A, TRPS1, SETD5, GRAMD1A, NAV1, TCF7L2, SELENOS, CCM2, TAC4, GSTK1, CENPE,
USP33, LRP12, ZNF621, KCNQ5, PHF20, RABGAP1L, SSH2, SPRED2, BAG6, SIMC1, MEIOB, ATAD2, TLK1, COPA, SUPT6H, PRKAR1B, SLC30A9, ASPM, NUP155, ST6GAL1, CHEK2, GDA, CTNNA1, SLC39A11, MRPL37,
MDN1, ACER2, MPHOSPH9, UBAC1, PITPNB, SNX5, EMP3, SAMSN1, R3HDM1, NEBL, CDCA8, DFFA, AKAP9, KIF23, TNKS2, DCHS2, GINS1, GABRG3, PTTG1IP, MRPS31, MFGE8, PUS7, NASP, RBM14-RBM4, BIN3,
ZNF146, CDC42BPA, SERBP1, RPS21, CENPO, FZR1, KRT18, GNAS, PHB1, HIP1, MORF4L2, HNRNPU, CUX1, CENPC, RPS6KA5, NDC1, MCM9, SLC20A2, STXBP5, UBE3A, MBOAT2, FER, FNDC3A, MGA, PITX1,
ACSF3, GPHN, KHDC1, WDPCP, SUPT3H, MBNL1, ZEB2, SLC19A1, PARD3, SHCBP1, CEP128, MTA3, SLMAP, ARID2, VEGFB, CAMKMT, DIP2B, NUMB, UBP1, RPS19, MRPS25, SSBP3, UNC13D, HIBADH, ARMH3,
CEP85L, SDHC, SMYD3, FTO, BMPR2, DNAJC9, PDSS2, AGFG1, TUBB6, CHD9, LRP8, ABCA7, HP1BP3, HDAC8, SCLT1, GALNT15, PHF21A, EPHB6, NF1, FAR1, UIMC1, ECHDC1, FKBP5, BMP2K, VCL,
MTCL1, KLF3, COPS5, TET1, GOLGA4, CAB39, ELOVL6, SENP7, FASN, SSR1, GPC5, ZYG11A, MDC1, RAB7A, SEPTIN11, HAUS6, HADHB, MPP2, PCDH9, MCPH1, USP47, CALN1, TET3, NSRP1, ADGRB3,
PCED1B, REV3L, ATXN2, PRRC2C, PLEKHB2, ANXA7, YES1, FBXW11, RB1CC1, BLVRB, EVL, PLA2G12A, CFH, DCAF1, ANKRD11, CBX5, CDK13, FHIT, CRADD, OSBPL8, RPLP1, CCNY, CDC14A, CDC27, CNOT9,
HNRNPF, ARL15, E2F3, SCAF8, DNAJC5, CREB3L2, GNL2, RAB22A, SRSF3, MRTO4, NFX1, MIER1, ADD3, WRN, FOXK1, PLCD1, RGS12, CATSPER2, ECPAS, ABL1, ATP6AP1, CENPP, TNPO1, YTHDC2, AOPEP,
CEP170, ZNF326, PUM2, FBXL20, TYW1, KLHL22, MED13, CLIC4, TMEM181, CFAP299, DCLRE1C, KANSL1, VPS72, RDX, UBR4, TBCD, LMBR1, SMARCA5, KCMF1, ATF7IP2, MICU2, ELOVL5, GNGT1, RHOH, IBTK,
PRDX1, CLPB, AHDC1, FYTTD1, RPS18, ALDH1A2, NPR2, DNMT3B, INPP5B, SUCLG2, KPNB1, RBM23, KIDINS220, FANCA, KTN1, PGRMC2, SMARCA2, IMMP2L, TFR2, XRCC5, ANKRD13C, BTBD1, CD2AP, FAM178B, ZNF207,
RNF168, MSI2, TEAD1, TAOK3, TNPO2, ARL13B, RABGGTB, THRAP3, PABPC4, IGF2BP3, MAP4, ABCC4, TNRC6B, MECP2, MAP3K20, CHD7, DHDDS, CAPN2, TMEM184B, RBM6, CFAP97, TOP1, RILPL1, UBE2Z, STAT5B,
TIAM2, STRBP, NFIB, NDUFV1, BRWD1, KNL1, COMMD10, DHX15, FNBP4, CCNI, MRPS27, DHX29, DGCR2, ZFYVE16, TNPO3, NSMCE1, APPBP2, ITFG1, IPMK, POU2F1, TSPAN5, MYO16, GDNF, KYNU, CELF2,
TMC6, KAT6B, CUL5, LETMD1, TMSB10, MFSD11, TMEM127, SINHCAF, GFOD1, RNF121, PSMA5, IPO7, CHST11, S100PBP, WASL, KLHL23, MFHAS1, ADAMTS3, BTNL9, ZYX, SQLE, PPP6R2, CNOT4, GALNT10, ZFPM1,
ATIC, VWA8, PRKCA, CRPPA, RC3H2, PARK7, RNFT2, SCYL2, MTMR3, EXOC6, HS2ST1, TAF1D, SGMS1, GALE, SAMD4A, TPGS2, XRCC2, PEAK1, KIF2C, DGCR8, KMT2E, ARL6IP6
